Gene set: Colistin
Species: Homo sapiens
Database: Enrichr library LINCS L1000 Chem Pert Consensus Sigs
Set type: genes differentially expressed after treatment with a drug or compound
Resource: https://maayanlab.cloud/sigcom-lincs/#/Download

Up-regulated or higher (242):
ABCA1, ABLIM1, ACKR1, ACTA2, ACTG2, ADAM10, ADH1B, ADIPOQ, ADO, AGPAT2, AGR2, AHCYL1, AKAP11, AKAP12, AKR1C1, AKR1C2, AKR1C3, AKR7A2, AKR7A3, ALDH1A2, ALDH1A3, AOC3, AP3D1, APOD, ARHGDIB,
ARHGEF3, ASCL1, ASRGL1, BST2, BTG2, C3, C7, CAMK2N1, CBX6, CCL19, CCL5, CCNB2, CD34, CD48, CD52, CD74, CDC25B, CEACAM1, CELSR2, CERK, CHRDL1, CIDEC, CILP, CNN1, COL15A1,
COL1A1, COL1A2, COL3A1, CORO1A, CRABP2, CREBBP, CRIP1, CRIP2, CRISP3, CTSC, CYP1B1, DCPH1, DDX42, DEPP1, DFFA, DHRS2, DICER1, DNAJA3, DUSP5, EDNRA, EGR1, EPCAM, ERBB3, ESR1, F3,
FABP4, FAM107A, FAM168B, FASN, FBLN1, FBXW2, FHOD3, FN1, FUCA1, FXYD6, GAB2, GABRP, GALNT3, GATA3, GHR, GNAQ, GPD1L, GRAMD4, GREB1, GYPC, HIP1R, HNRNPH2, HOXB7, IFI16, IFI44L,
IFIT1, IFITM1, IGF2BP3, IQCE, ISG15, ISOC1, JAG2, JAK1, JCHAIN, KANK1, KANK2, KCNH2, KDM3B, KIAA0753, KIT, KRT19, L1CAM, LASP1, LCP1, LGALS1, LGALS3, LMOD1, LPXN, LRRN3, LTF,
LUM, MAMLD1, MAPK10, MCAM, MEIS2, METRN, MGLL, MGP, MICAL2, MKI67, MLPH, MPO, MRPL19, MYH11, NACC2, NAV2, NBPF10, NCK1, NHERF1, NKG7, NNT, NOTCH1, NR2F2, NRCAM, NRP1,
NSG2, OLFM4, OSR2, P2RX5, PAGE4, PARP2, PAX5, PCGF2, PDE8B, PEG10, PIK3R1, PIP4K2B, PLAAT4, PLAT, PLEKHF2, PLIN1, PLPP3, PLXND1, PODXL, POLG2, POSTN, PRKCB, PROM1, PSMB3, PTCH1,
PTGIS, QPRT, RAB11FIP1, RAB2A, RAP2A, RARA, RBMS1, RETN, RFC3, RFTN1, RGS5, RHOB, RHOBTB3, RPP38, RRP8, SAT1, SCD, SCUBE2, SERHL2, SERPINA3, SERPINF1, SFRP1, SLAMF1, SLC23A2, SLC24A3,
SLC35E2B, SLC39A6, SLC5A6, SLF2, SNRK, SNX1, SORBS1, SORL1, SOX13, SPARCL1, SPON1, SRC, SST, STXBP1, STXBP2, SUV39H1, SVIL, TCL1A, TGM2, TLK1, TNFSF10, TNS1, TNS3, TRAF5, TRIB2,
TSPAN13, TSPAN14, TYR, USP3, VGF, VPS13C, VTCN1, VWF, WEE1, WFDC1, WSB1, YWHAH, ZCCHC2, ZFP36L1, ZFP36L2, ZNF516, ZNF652

Down-regulated or lower (243):
ABHD6, ACAT2, ACTA1, ADGRG2, ADI1, AGA, AHNAK2, ALOX15B, ALOX5, ANG, ANOS1, APRT, AQP3, ASNS, ASS1, BCAT1, BEX1, BEX3, BGN, BID, CA2, CASK, CASP4, CAT, CCL20,
CDH2, CEMIP, CFD, CHAC1, CHI3L1, CHI3L2, CHMP4A, CLIC1, CLIC5, CNPY3, COBL, COLEC12, COMT, COQ8A, COXFA4L2, CP, CPB1, CPVL, CRABP1, CSRP2, CSTA, CTH, CTSE, CXADR, CXCL5,
CXCL6, CXCL8, CYB5A, CYC1, DDAH2, DEFB1, DHCR24, DHCR7, DIPK1A, DOK5, DSC1, DSC3, DSG1, DSG3, EIF1AY, EIF5A, ELOVL4, ENPP4, ERG28, EVA1B, EXOSC4, F2RL1, FABP5, FADS2, FAM111A,
FCGBP, FGFR2, FGG, FKBP10, FLG, FOXD1, FPR1, FSCN1, GAL, GALNT2, GAP43, GLDC, GLO1, GOLT1B, GOT2, GRB14, GSTZ1, GTPBP8, HMG20B, HMGA1, HOMER3, HP, HSPA8, HYAL1, IGFBP2,
IMPA2, KCNJ2, KLF5, KLK6, KRT1, KRT14, KRT15, KRT16, KRT17, KRT6A, LACTB2, LGR5, LRRC2, LYPD3, LYZ, MAGEA12, MAGEA3, MAGEA4, MAGEA6, MAN2B1, MANEA, ME1, MLF1, MMP10, MNDA,
MT1E, MT1F, MT1G, MYBPC1, MYOT, NECTIN2, NECTIN3, NELL2, NFKB2, NMB, NMU, NNMT, NPTX2, NREP, NRN1, NT5DC2, NTS, P3H2, P4HA1, PACSIN3, PDGFC, PDLIM2, PDLIM4, PDLIM5, PGLS,
PI3, PIGK, PKIA, PKP1, PLAU, PLAUR, PLBD1, PLP2, PLS3, PPA2, PPP1R13L, PPT1, PRDX4, PRKD1, PROCR, PROS1, PRSS21, PRUNE2, PSAT1, PTGS2, PTPRZ1, PTS, PTX3, RELB, RETREG1,
RGS1, RND3, RNF139, RNF167, RPN2, RTN1, RUBCNL, RYR1, S100A2, S100A8, S100A9, SCML1, SDC2, SEL1L3, SELENOP, SELENOW, SERPINB5, SERPINB6, SFTPA2, SGCB, SLC12A2, SLC12A8, SLC39A4, SLC75A1, SLC7A11,
SLN, SLPI, SMCO4, SORBS3, SPINK5, SPRR1B, SQLE, STEAP1, SULT1C2, SUMO3, SUSD5, TAC1, TBC1D19, TCEAL9, TECR, TES, TFB2M, THBS2, TIMP2, TLR4, TMEM14B, TMEM158, TMEM258, TMEM45A, TMEM87A,
TMSB15A, TNFAIP6, TNNC1, TP63, TRIM29, TSPAN8, TSPO, TUBB2B, TWIST1, UAP1, UCHL1, VEGFA, VIM, VSNL1, WASHC5, WDTC1, YIPF5, ZSCAN18
